# GSE129389 0 V 3 TROPIFEXOR MOUSE

Organism: Mus musculus
Source: Enrichr library RummaGEO DrugPerturbations 2025
Set type: genes differentially expressed after treatment with a drug or compound
Resource: https://rummageo.com/

Up-regulated or higher (744):
Clip2, Psap, Stambpl1, Hexa, Maged2, Rnf145, Fmod, Fgfr1, Tmem132a, Traf1, Isyna1, Slc27a1, Chd1l, Hk2, Ctsk, Ddx39b, Sdcbp, Pde4a, Lamb3, Gpsm3, Sir2l1, Sema4d, Gpnmb, Hmgn2, Pkp1,
Gss, Plb1, Selenon, Zbtb47, Dppa5a, Micu2, Otulinl, Gcg, Gpr137b, Gpr37l1, Cpxm1, Elmo1, Ccdc80, C1qb, Tmem268, Obsl1, Tnip1, Synpo, Osgin2, Cmas, Col6a1, Taldo1, Ppp1r9b, Zbtb4, Racgap1,
F13a1, FCGR1A, Smoc2, Tmem177, Ckb, Atox1, Cep78, Hprt1, S100a11, Tnfrsf10b, Arhgef25, Pef1, Frrs1, Tmem43, Clec7a, Ttyh3, Jpt1, Entpd2, Dnlz, Nenf, Tmem120a, Gnai1, Evl, Arrb2, Ncaph2,
Myo1f, Prmt2, Blvrb, Fkbp1a, Thbs2, Hspb1, Rufy4, Card9, C1qa, Gabrb3, Pdlim4, Ift122, Itgax, Il17c, Nucb2, Gpr65, Meltf, Abcg2, Tyrobp, Mcm4, Spdl1, Mmp12, Cox19, Cx3cr1, Gpx4,
Arhgap30, Prkcd, Col4a2, Cd52, Kbtbd11, Gnai2, Pgm3, Cd93, Snx20, Ppfia4, Spon2, Mcm6, Cmtm3, Pla2g6, Selplg, Mogat1, Fam131c, Mvp, Lrp11, Clec12a, Lamp1, Coq2, Tspan17, Prrt1, Tnc,
Themis, Ppp1r3d, Basp1, Syk, Trappc6a, Sirpa, Tgfb1, Trpv2, Slc22a3, Glis2, Syt12, Eeig1, Mmp2, Slc38a1, Ier5, Soat1, Marcks, Krt23, Limk1, Galns, Trappc14, Pkm, Dpep2, Cd36, Vps36,
Cotl1, Il2rg, Nfam1, Plekhm2, Phospho1, Sytl4, Clxn, Olfml3, Egflam, Gprasp3, Gas2l1, Ost4, Arhgap25, Hsbp1, Mmp24, Ctnna1, Hsd17b4, Coro1a, Arhgap22, Cidec, Ppic, Nudt18, Fam124a, Dglucy, Gpr153,
Gng2, Fen1, Myl6, Ccnd1, Prss23, Tpk1, Napsa, Tlr1, Ncf1, Mpdu1, Slc25a10, Dmpk, Ly86, Phlda3, Ccn5, Npdc1, Gngt2, Reep5, Rab7b, Wdr1, Icam1, Plcg2, Zmat3, Col14a1, Pcolce,
Prune1, Plekha7, Trem2, Dbndd2, Clip3, Gemin6, Lyplal1, Capns1, Inpp5d, Phldb1, Ubqln2, Anxa1, Gdf3, Pitpna, Mefv, Arl5c, Spi1, Fabp4, Plxna1, Itgb2, Fam25a, Grina, Lgals3, Akna, Colgalt1,
Esyt1, Dlgap5, Myl12b, Cd151, Tuft1, Vsir, E2f1, Anapc2, Spink1, Sms, Fgd3, Plekho2, Tpd52, Fitm1, Aldh18a1, Pitpnm1, Arhgap17, Ctss, Fmo5, Krt18, IFI27L2, Evi2b, Galk1, Cgref1, Ntrk2,
Cerk, Arpp19, Ikzf1, Mycbp2, RHCE, Nckap1l, Runx2, Rpa2, Trim37, Pgap6, Col1a2, Hsf2bp, Slc7a6, Efemp2, Ncf4, Olfml2b, Col5a2, Cyrib, Cyth4, Chst11, Rap2b, Nid1, Actr3, Slc12a4, Plau,
Lpl, Ywhaz, Rgs14, Anxa5, Rhog, Vcpkmt, Dgkz, Kcnab2, Micu1, Aida, Atp6v0e2, Csf2rb, Flna, Sar1a, Col5a1, Pla2g7, Adamts2, Stx3, Filip1l, Tnfaip8l2, Ppp1r18, Pdlim1, Fez2, Eif6, Cxcl14,
Sdcbp2, Pip4k2a, Fstl1, Pik3cd, Prex1, Ggta1, Ppm1h, Sack1a, Apbb1ip, Rogdi, Cdc42se2, Tnfrsf19, Nap1l1, Cacnb3, Col1a1, Rgl2, Mier2, Sash3, Plin5, Cntnap1, Sptlc2, Cidea, C1qc, Itgam, Snapc5,
Steap4, Cd63, Prdm1, Abcg1, Kdelr3, Timp2, Tifab, Ccdc91, Ptprs, Pdgfrl, Grk2, Lbh, Myh7b, Fes, Scamp5, Gramd1b, Usp43, Tpm1, Kifc3, Lmo2, Shkbp1, Ywhah, Spmip3, Myo1c, Adcy7,
Antxr1, Mcm5, Il10ra, Vopp1, Sh3pxd2b, Dpp7, Ncf2, Abhd12, Mmp15, Slc15a3, Unc93b1, Taf1c, Lcn2, Cd68, Rfc2, Gusb, Ephx1, Mfge8, Rgs2, Rexo2, Hk3, Selenof, Begain, Snrpn, Trub2,
Wnt5a, Mapre3, Cc2d1b, Tmem237, Acaa1a, Gfpt2, Gpx3, Nedd9, S100a10, Chpf, Donson, Slc39a13, Ttll2, Fxyd6, Cttn, Plin4, Crlf3, Tspo, Treml2, Tchh, Slc18a1, Tdp1, Jak3, Col16a1, Plekhn1,
Atxn10, Abhd4, Tmem176a, Myo9b, Fcer1g, Csrp1, Tm6sf1, Prkab2, Rgs19, Cenps, Tmc6, Them6, Ccnb2, Srxn1, Abr, Arl4c, Ifi30, Bcap31, Pck2, Lgmn, Lpar1, Cyba, Rinl, Adamtsl2, P3h3,
Lrtm2, Msrb3, Coro1c, Mmp13, Egr2, Aif1, Haus8, Adam8, Txn1, Tpm3, Bbln, Dnah1, Igfbp7, F2r, Nfkbid, Chchd6, Plaur, Capg, Kctd17, Stk39, Tmem106a, Tm4sf4, Tmsb10, Ehd2, Skp1,
Anxa3, Loxl3, Chmp4b, Mcm3, Cybb, Adamts10, Matn2, Acot9, Rheb, Suclg2, Bsg, Gpr35, Ttc39a, Guk1, Lmna, Faap20, Antxr2, Calm1, Itgal, Lpxn, Fgr, Cd44, Myh9, Myo1g, Ubash3b,
Smpd3, Tgfb2, Dpt, Cfl1, Psmd8, Scube1, Cbr3, Cnih4, Mpp1, Spock1, Cyb561, Ppp1r13b, Ly6d, Fmnl1, Insyn1, Lum, Ereg, Cdipt, Dapp1, Serinc2, Slc39a11, Fermt3, Dock2, Rab31, Nfkb2,
Adamts15, Matk, Plekho1, Rer1, Cd180, Ctps1, Slc48a1, Kif26b, Mpg, Unc45a, Dynll1, Entpd5, Mrpl54, Thbs1, Traf2, Galnt10, Igsf6, Emp3, Ly9, Pros1, Tmem119, Unc5b, Rsu1, Serpini1, Man1c1,
Hck, Tax1bp1, Cndp2, C3ar1, Sh3bgrl3, Slc5a9, Ccl2, Erln, Ehd4, Pak1, Kif21b, Clstn3, Cebpd, Msn, Slc6a8, Ajuba, Stradb, Stoml1, Treh, Ccr2, Rcn3, Acyp2, Tbc1d7, Iqsec1, Emp1,
Stk10, Slc37a2, Sec13, Fam114a1, Endod1, Col4a1, Colec11, Dlgap4, Rab3il1, Emilin1, Eid1, Necap2, Ano8, Atp8b2, Ap1s1, Sulf2, Tax1bp3, Rasa4, Plat, Lrmda, Rgs10, Kirrel1, Lcp2, Gadd45b, Fignl1,
Ptger4, Ccdc120, Arhgdib, Slc39a4, Cd14, Mlst8, Fam111a, Myadm, Serpinh1, Ntpcr, Diablo, Pld4, Spatc1, Adamts4, Col6a3, Lox, Tmsb4x, Vim, Fblim1, Atp9a, Glipr1, Ms4a4a, Arpc2, Arf3, Susd2,
H1f2, Sh3gl1, Bgn, Twf2, Pou6f1, Cyp7a1, Col12a1, Sdk2, Gnb1, Spp1, Aaas, Psmb5, Cd48, Stmn1, Ermp1, Reep1, Tril, Plac8, Tnfaip8, Pdlim2, Tagln2, Neurl3, Cd300a, Ucp3, Capn1,
Mthfd1l, Dck, Frzb, Pyroxd2, Col6a2, Ucp2, Uhrf1, Axl, Slc7a8, Rhbdf1, Vcan, Lgals1, C5ar1, Osbpl3, Tgfbr2, Pacc1, Map7d1, Nudt13, Trim7, Pgm1, Timp1, Arl1, Zfp423, Ap1ar, Ptgfrn,
Itm2c, Gdf10, Sh3kbp1, Pik3r5, Manba, Cmtm7, Slc13a5, Pls1, Fkbp9, Snx5, Laptm4b, Tcim, Tlr9, Laptm5, Slc44a2, Ace, Piezo1, Gltp, Lhfpl1, Arl6ip5, Psd4, Krt8, Camk2n2, Plod2, Nans,
Cdc42se1, Sparc, Rac2, Pold1, Asap3, Wdr49, Vav1, Gpr88, Cd300lb, Fam98b, Pisd, Ube2c, Arpc5, Spg7, Pea15a, Uap1l1, Slc52a2, Ncapd2, Shtn1, Tmem176b, Myof, Pepd, Galnt7, Smox, Incenp,
Postn, Anxa2, Trim47, Get3, Adgrv1, Ltbp3, Sla, Grhl1, Pld3, Rhoc, Niban1, Gpr39, Pxylp1, Shc2, Adap1, Col3a1, Elf4, Cdca7, P2ry6, Tgm2, Scn1b, Slc16a13, Xylt1, Btk, Hs6st2,
Vsig8, Cd72, Mag, Duox1, Aebp1, Loxl1, Ppl, Ptpro, Tmem98, Fbln7, Dctn5, Melk, Mcm2, Cd5l, Adam11, Nfkbie, Cd22, Elovl1, Fbln2

Down-regulated or lower (864):
Atad1, Mpv17l, Eea1, Zbtb43, Zdhhc9, Ggnbp2, Adh5, Fbxo31, Lpin1, Gabarapl1, Slc29a1, Smap2, Spata13, F7, Ttr, Sptb, Slc19a1, Otc, Nr5a2, Chd2, Lipc, Selenok, Arih2, Cecr2, Hinfp,
Impg2, Zfhx3, Adgrf1, Ttc39b, Selenoo, Slc20a2, Upf3b, Nsd1, Rara, Wrnip1, Ghrl, Nxpe2, Tinagl1, Ubr2, Llgl2, Gypc, Kcnn2, Sigirr, Prkd3, Polr3g, Foxo4, Glp2r, Tmem63a, Prickle1, Rcor3,
Dock4, Setd2, Cept1, Eef1a1, Angptl3, Fgb, Deptor, Eef2, Hectd1, Ctsl, Ca3, Clcc1, Bmf, Wdr91, Etnppl, Sh3bp5, Gaa, Dnase2b, Tecr, Mbl2, Plxnb1, Lss, Mmab, Agfg2, Gm2a,
Rbfox2, Wdr26, Slco2a1, Pard3b, Bmp2, Sdhd, Cd300lg, Mapk9, Dpyd, Rcl1, Aqp1, Pcdha6, Hacl1, Tyw5, Mapda, Eif4e1b, Grb7, Prdx4, Ppp2r5a, Zfand4, Lrch1, Dyrk2, Ercc5, Zfp467, Alb,
Hpd, Sfmbt1, Bcl7a, Ccnf, Kansl3, Gabbr2, Phf19, Stard13, Dicer1, Ahcy, Smim1, Itih2, Mfn1, Bace1, Colec10, Pdzk1ip1, Zfp318, Taok3, Kdm3a, SLCO1B3, Fbxo21, Cnppd1, Fchsd2, Rpl3, Ahctf1,
Snrnp200, Fbxo38, Cd164, Sned1, Ndst2, Slc19a2, Pon1, Adipor2, Bbc3, Vps37a, Herpud2, Ubn1, Agxt, Slc8b1, Pdcd4, Sephs2, Got1, Mgam, Shoc2, Bag4, Cant1, Npc1, Trhde, Cdip1, Ascc3,
Serpina6, Apcs, Mapk6, Slc26a4, Atp5mc1, Atp2b4, Prkag2, Vps13c, Eif4b, Acss2, Slc38a3, Nfib, Samd8, Smlr1, Gne, Smim13, Epas1, Pcsk9, Tek, Insig1, Hecw2, Dcbld2, Glra3, Tprkb, Ece1,
Taf5l, Nsdhl, Uqcc6, Taf4, Ubxn7, Fermt2, Aasdh, Abhd14b, Tars3, Scnn1a, Extl1, Lamp2, Bmp1, Mia2, F13b, Cd82, Nr6a1, Amdhd1, Wdtc1, Camk1d, Syp, Pcdh12, Glce, Plg, Zfhx4,
Pigx, ZNF707, Slc31a1, Paxip1, L2hgdh, Wbp1l, Rps27a, Kif24, Maob, Rsf1, Utp3, Gas2, Tlcd1, Cldn14, Phka2, Slc27a5, Dhcr7, Ap5s1, Pter, Tfap4, Habp2, Klhl2, Crip2, Sdc4, Rora,
Stab2, Cps1, Atf6, Dpp4, Afmid, Vwce, Brd10, Slc22a15, Clec4g, Zfp385b, Ppp4r3a, Pde8a, C1rl, Nf1, Apoa5, Sc5d, Mecp2, Cpne1, Cdh2, Slc17a1, Ago1, Pdk1, Ackr4, Capn10, Afm,
Tardbp, Kcnb1, Prlr, Hmgcr, Tmem278, Evi5, Ing2, Apom, Cldn12, Dnajc22, Zyg11b, Grm8, Sin3a, Ptprd, Retreg1, Fnip2, Reck, Elp4, Oxa1l, Ldlr, Pm20d1, Epb41l5, Lpar2, Tmem252, Serbp1,
Rasgrp3, Akr1d1, Crybg3, Cdc50b, Pipox, Mthfd1, Cntfr, Necab1, Tiam2, Tmem94, Pde6c, Apoh, Aldh5a1, Huwe1, Lifr, Tigd2, Mcc, Smc3, Chuk, Ctsf, Emc7, Peli2, A1bg, Serpinf2, Cyp39a1,
N4bp2, Smc5, Rab11fip4, Adgrl4, P2ry4, C8b, Ube2i, Them4, Cbfa2t2, Nit2, Tbc1d9b, Pigr, Atf1, Galt, Rassf5, Lin7a, Tom1l1, Plcxd1, Tshz2, Ptprk, Amigo1, Fam234b, Ndfip1, Dcps, Wac,
Ap3b1, Kynu, Ca1, Rmnd5a, Faah, Trpm8, Psd3, Homer2, Sfswap, Dip2c, Glo1, 2900026A02Rik, Cdpf1, Slc49a4, Paox, Hcn4, Msh3, F8, Cdc40, Snx21, Slco2b1, Epg5, Prpf8, Hal, F10,
Lrit1, Srrm2, Fras1, Upb1, Syde2, Slc10a1, Plpp1, Cyb5b, Scap, Atrnl1, Rnf212b, Mtmr3, Rdx, Klf11, Tmx4, Tmem163, Alg11, Zfp787, Il18, Dlat, Slc66a1, Fez1, C2cd2, Mat1a, Sqle,
Hebp1, Irf2, Csnk2a2, Ipmk, Apoa1, Cntd1, Eif5, Dmgdh, Dnase1l3, Bbox1, Esrrb, Ppm1l, Arfgef2, Slc17a8, Maml1, Mr1, Hhip, Ppp6r3, Cdo1, Plxnc1, Kat2b, Itpr2, Sub1, Shpk, Dennd4a,
Tesk2, Xpot, Ulk1, Ca8, Tpbgl, Idi1, Nrbp2, Phlpp1, Tab2, Elk4, Rhobtb3, B4galnt1, Tnrc6b, Acly, Ildr2, Itpkb, Naga, Ptprb, Coq10a, Piezo2, Chrnb2, Gramd2b, Insr, Inpp4a, Jmy,
Srgap3, Atg3, Btd, Lrrc3, Chac2, Rbm20, Gtf2ird2, Setdb2, Ralgapa2, Zkscan1, Proc, Stat5b, Dna2, Vegfa, Fbxo8, CIST1, Zfp652, Mctp2, Nrp2, Vegfb, Ogfrl1, Adra1b, Il1rap, Sox6, Tsc1,
Gpr137c, Neurl2, Pcbp2, Pdk2, Atf7, Nfyb, Dcaf17, Sorbs3, Sertad2, Slc25a1, Frat1, Chic1, Nr1d1, Ppargc1a, Iqcb1, Smoc1, Chrne, Psmd9, Slc30a10, Bri3bp, Tspear, Rab5b, Elovl2, Exoc3l2, Dmac2,
Galnt14, Hnrnpu, Adcy9, Arrdc2, Harbi1, Stard7, Shmt1, ZNF221, Snrpd3, Fga, Elk1, Crebbp, Pmvk, Nfkbil1, Nedd1, Tor1aip2, Ccnl2, Gnmt, Zzef1, Mafg, Fam107a, Nqo2, Tollip, Tnik, Dffb,
Ctsa, Lcmt2, Ctsh, Tcp11l2, Kcnk10, Fam149a, Slc4a9, Pemt, Cdc42ep4, Pcdh20, Anp32a, Neurl1a, Card6, Prkaa2, Tmco6, Agt, Sco2, Slc43a1, Sucnr1, Rassf7, Gpc4, Mcm9, Itih1, Plekha5, Stard4,
Mllt10, Araf, Pcmtd1, Arhgef10l, Ahcyl1, Prr16, Rida, Scly, Ebp, Fbxo34, Oit3, Adgrf5, Ccdc141, Maf, Acp3, Gls2, Endog, Tm7sf2, Cnnm3, Grb14, Foxn3, Cpped1, Hmbox1, Klhl3, Rab23,
Mims1, Slc7a2, Utp20, Lhfpl2, Crkl, Klb, Styk1, Alox12, Rcbtb1, Hsd17b7, Nek10, Pygl, Lrrc8c, Mn1, Abcb11, Phactr4, Pde2a, Rnf149, Rdh11, Cdc50a, Gcat, Ankrd33b, Sepsecs, Map2k5, Mkrn2,
Sik3, Enpp3, Cep152, Tex12, Fance, Pten, Pglyrp2, Dhdh, Pyurf, ZNF358, N4bp2l1, Cebpa, Proz, Ash1l, Eva1a, Sgsm1, Tm6sf2, Hsd11b1, Epc2, Pikfyve, Pik3c2g, Sdr9c7, Raf1, Avpr1a, Tmem254,
Lrp2bp, Tom1, Cmtm8, Aldh1l1, Kng1, Casp3, Dhtkd1, Gphn, Pla2r1, Osbpl1a, Mta1, Ass1, Lrit2, Plekhg3, Irf6, Cyp17a1, Pklr, Slc8a3, Rbm33, Id2, Abcb10, Rfx3, Ranbp10, Dclk3, Cyp8b1,
Kirrel3, Pla1a, Cpsf4, Dlgap1, Myo1b, Aldh8a1, Foxp1, Ropn1l, Leap2, Sgpl1, St6galnac3, Smg6, Rassf6, Zranb1, Usp54, Gckr, Gpx6, Dact2, Flcn, Tnfaip8l1, Haao, Sema4a, Hlcs, Ccl25, Lrrc58,
Nr2c1, Cth, Tmem183a, Zfp106, Fech, Lrig3, Rassf8, Ndst1, St6gal1, Fam98c, ZNF483, Scamp1, Nrn1, Dsg2, Klf12, Gjb1, Vezf1, Asl, Cbx2, Serpind1, Usp32, Syt3, Mrs2, Nadk2, Arl5a,
Gamt, Porcn, Wdr81, Dct, Zhx3, Pcyt1a, Srebf2, Kyat1, Gramd1c, Grk1, Spata2l, Fgfr2, Ankzf1, Esr1, Mast3, Casd1, Agmat, Enpp1, Khnyn, Dennd1a, Msmo1, Dazap2, Rnf103, Apeh, Masp1,
Cela1, Arrdc3, Ip6k1, Pmf1, Cimip3, Cox7b, Inpp5b, Tomm70a, ZNF606, Ppp4r4, Chd6, Atf5, Cpn1, Prr14, Hus1, Hoga1, Nhsl3, Erg28, Chp2, Chst15, Slc38a4, Golim4, Dpy19l3, Sgms2, Cfap20,
Thrap3, Thap7, Tlk1, Ehd3, Bmp6, Hgfac, Pcgf3, Oaz1, Usp24, Fbxw2, Nfx1, Med12l, Rilp, Pxmp4, Brd3, Enpep, Ftcd, Cyp46a1, Pkd1l3, Cyyr1, Rnf128, Bckdha, Ube2h, Slc17a2, Aldoc,
Ehbp1, Slc39a8, Derl2, Kin, Rmdn2, Col18a1, Abhd17c, Pstpip2, Arhgap42, Id4, Scrn3, Abcc6, Rnf14, Cyp4b1, Topors, Atg2b, Retreg3, Aspg, Arhgef37, Rhobtb1, Gcfc2, Eif4ebp2, Sdc2, Efna1, Mvd,
Foxj3, Adk, Mip, Abhd18, Snrnp48, Tmem131l, Slc2a2, Arhgap26, Vipr1, Hnf4a, Ankmy1, Dlg3, Ndufb5, Disp2, Slc38a2, Fer1l6, Mtpap, Dchs1, Uroc1, Fgg, Serpinf1, Frmd4b, Fdps, Nipsnap1, Fgd6,
Kcmf1, Sptbn2, Mnt, Klkb1, Hgsnat, Hsbp1l1, Fbxl20, Ppm1b, Sos1, Cadps2, Atrn, Cwf19l1, Sltm, Sil1, Cyp51, Rgr, Sirt3, Aadac, Fbxl4, Vps11, Ptprf, Ranbp3l, Fn3k, Capn3, Lgr4,
Sfxn1, Fbxo9, Stard8, Sult1a1, Jmjd1c, Rufy3, Wbp2, Zbtb39, Adnp2, Cry2, Iws1, Hectd4, Hmgcs1, Kdr, Slc23a2, Fdft1, Tgfbr3, Ccl27a, Tmprss9, Fn1, Adprm, S100pbp, Cxxc5, Tmem170b, Erbb3,
Pcdh1, Ndufa6, Col13a1, Fndc4, Serpinc1, Stxbp5, Azgp1, Usp3, Mvk, Iah1, Cela2a, Cdc37l1, Ppp1r3c, Rnf214

Study: GSE129389
